Organism: Homo sapiens
Source: Enrichr library LINCS L1000 Chem Pert
Set type: genes differentially expressed after treatment with a drug or compound
Resource: https://clue.io/

Up-regulated or higher (32):
ABHD2, ACTL7A, ADH5, AFF1, APOBEC3G, APOOL, ATF1, BEX4, CD55, CEP76, CRY2, DCAF11, DIPK2B, DUSP22, HNRNPH2, HNRNPH3, ITGB3, JPT2, MARS1, NALF2, NEU2, NFATC3, NR2F6, NRG1, PLEKHH3,
PMPCA, PNLIPRP2, PTK2B, RARB, RTN3, ST3GAL6, TBC1D1

Down-regulated or lower (5):
PAFAH1B3, STMN1, PHGDH, ICAM1, CMA1

Set: CPC006 PC3 24H-azd-7545-a-22.2
